Organism: Homo sapiens
Source: Enrichr library L1000 Kinase and GPCR Perturbations
Set type: genes differentially expressed after knockdown, knockout, mutation or overexpression of the named gene
Resource: https://clue.io/

Up-regulated or higher (300):
ABCC10, ACAD10, ACKR5, ADAM18, ADRB3, AFF1, AKAP4, ANAPC10, ANKRD1, APBB3, APOLD1, ARB2A, ARNT, ATRX, AVPR1A, BCLAF1, BMAL1, BMP8B, BRINP1, BTBD7, BTG4, C1orf50, CA3, CABP2, CAMK2B,
CCDC33, CCDC81, CCNB1, CCNK, CD22, CD244, CDH15, CDX4, CEMP1, CEP290, CFAP74, CHEK1, CPSF4, CRACDL, CRYBA1, CSF3, CUL9, CXCR1, CYP4A22, CYP4F2, DBP, DDR1-DT, DDX49, DEDD, DGCR6L,
DHODH, DIPK1A, DNAH17, DNAJC15, DNAJC17, DTNB, DUOX2, DUSP6, DYNC2LI1, DYRK2, ECI1, EDA, EGR4, ELOVL5, EPS15L1, EVI5, FAM174B, FAM215A, FBXO22, FOS, FRMPD1, GABRA5, GADD45GIP1, GALR2, GARNL3,
GHRH, GLE1, GNAT2, GNPTAB, GOLGA6A, GPATCH4, GPX5, GRB7, GRID2, GRIK1, GRM6, GSTM4, HAP1, HES2, HGC6.3, HOXD1, HPS6, HR44, HRH4, HS3ST3B1, HTR7, IDI2-AS1, IL20RA, IL9R, IMPG2,
INTS8, ITGAL, ITGB1BP2, JAK2, KAZN, KCNB2, KCNIP2, KHDC1L, KIAA1654, KIR2DL3, KIR3DL1, KIR3DS1, KIZ, KRTAP1-3, KRTAP2-4, L3MBTL1, LAMA2, LIAS, LILRA1, LOC100130741, LOC100287590, LOC100506469, LOC100508797, LOC284244, LOC400084,
LRAT, LY6G6E, MAGI2, MAGOH2P, MAPK4, MATR3, MBD1, MBTD1, MCFD2, MGC2889, MLNR, MMP24, MMP27, MORC2, MPL, MROH9, MRPL41, MSH4, MST1L, MSTN, MTRF1L, MYB, MYCL, MYL12A, MYL2,
MYOM1, MYT1, NABP1, NAG18, NBR2, NCR1, NENF, NEURL1, NEUROG1, NLGN4Y, NOP14-AS1, NPBWR2, NPRL3, NPY2R, NR2C1, NR6A1, NRAP, NTHL1, NUDT7, OCLM, ODAD2, OGA, OR12D2, OR12D3, OR2S2,
OR3A1, OR7E19P, OSGIN2, P2RX2, PACC1, PAOX, PARD6B, PCDH17, PCDHA10, PCDHGA11, PDE6H, PDE7B, PLCH2, PLEKHF1, PLSCR2, POLD2, PPIP5K1, PPM1E, PRDM10, PRLR, PSTPIP2, PTGIS, PTTG2, QPCTL, RABGGTA,
RAD52, RANBP2, RAPSN, RARB, RBFA, RECK, RIPK2, RNF2, RPL5, RPS2P45, RXFP3, SARS2, SAT1, SEPTIN4, SHANK2, SHH, SIKE1, SIRT7, SLC12A4, SLC1A6, SLC23A2, SLC24A1, SLC4A5, SLC52A1, SLITRK3,
SMG1, SMIM7, SP100, SPG7, ST13, STAM2, STK38, SYT12, TAS2R10, TAS2R13, TAS2R14, TBX6, TCEA1, TGFB2, TICAM1, TIMM22, TIMM44, TLE6, TMEM143, TMEM144, TMEM238L, TMEM40, TMSB4Y, TNFSF15, TNP2,
TNR, TRIB2, TRIM52, TRIM58, TRMT9B, TSC22D3, TTBK2, TTC22, TTLL5, TXNIP, UBE2V2, UBR5, UFL1, UGGT2, ULK2, UNC5C, UPB1, UQCRB, USP34, USP36, VAMP5, VCPIP1, VENTXP1, VN1R1, VPS8,
WDR25, WNK1, WRNIP1, XBP1, XPNPEP1, ZBTB10, ZBTB7A, ZC3H7B, ZFP69B, ZFR2, ZMAT5, ZNF137P, ZNF140, ZNF177, ZNF224, ZNF234, ZNF471, ZNF586, ZNF688, ZNF696, ZNF79, ZNF81, ZNF816, ZNF839, ZSCAN26

Down-regulated or lower (300):
RPAP1, ARL8B, CRYBB2, CPAP, DRC4, PHF7, STAT6, DCLRE1B, GORASP1, CAMSAP1, AURKC, LSG1, SYNGR4, SNAPC2, DUSP13B, CCIN, CXCR5, ABCB1, GSTT4, PRSS1, AMBRA1, ENDOU, CRYGC, GDF15, DIAPH1,
GCA, ALLC, ABCB8, PFKFB4, AK2, NAGLU, CAMK2G, LMNA, FLRT2, NDEL1, PSPC1, OCRL, CFL1, USP13, FZD8, ZNF384, METTL3, PCBP2, ATP6V0A2, MMP14, FKBP15, SYDE1, RRAGA, WDR55, RPS27,
LOC100129648, ZNF385D, RPS4X, QSER1, ALG3, TBC1D29P, TBK1, FOXD2, RFX2, NUP107, SMARCD1, TRIM3, SCARB1, MTIF2, ZNF197, GPR31, CCDC7, SEMA4F, LOC80054, KIR2DL2, HTR5A, KAT8, HACL2, RAB1B, CLP1,
PRPF19, FARP2, PROCR, ULBP2, ZNF408, PKP1, SNX4, PRKAB1, ABCB4, PCDHA3, FNDC8, EHBP1L1, DPF3, IL17RC, C11orf16, PGRMC2, TREX1, C3orf52, JMJD6, SPCS1, INPPL1, C1QBP, MADCAM1, BRF1, ZDHHC18,
PTPRJ, PI4K2A, EPS8, BCAP29, C11orf24, RPP14, LILRA6, STOML2, USH2A, UTRN, TRMO, HERC3, IL22, SIM1, GCDH, NUBPL, FOXM1, TNFRSF21, SF1, MNX1, RPL30, LRRC19, PRSS23, SLCO2B1, PNMA2,
CLCNKB, GATA2, ADAM10, DUSP8, RERE, BCHE, HNRNPR, EXOSC2, CYLC1, DNPEP, DSC3, LAMB4, ZWINT, COL13A1, WDR12, PHB2, SPTLC1, MBTPS2, SLC66A3, HCFC1, MTHFR, USP11, MRPS22, PGK2, DOCK10,
RNF208, MVD, ATP1B1, SLC7A8, FOXE3, GP5, MED22, DYRK1B, GJC1, SOS2, NDUFA9, SYCE1L, GPR19, PNLIP, SLC38A2, PROS1, KPNA3, ACTR5, RPS6KB2, ATP13A3, PIGQ, COL19A1, FYN, B3GNT4, GSG1,
RPL21, PLCB2, ZNF212, FAM106A, PCBD1, GMEB1, NAA80, SLC29A2, MKLN1, MAP4K2, LFNG, PNLIPRP2, TPI1, RAVER2, PICALM, TUBA4A, CFTR, PCLAF, AQP2, UTP20, MAGEC2, ZNF764, PLPPR2, ENTPD6, SLC5A5,
B3GNT2, TKT, NIF3L1, PSMC3, PHOX2B, SLC35C1, NUCLEOLIN, HNRNPUL2, NYNRIN, RPSA, MAP3K10, RPS23, ICA1, PLK4, LIMK1, MRM1, NCS1, SPHK2, MYBPC3, BCL2L2, IFNA7, MYO19, EDC3, SAP130, YBX2,
ALKBH1, NDC1, YKT6, ST3GAL6, SLC13A2, PSMD1, STAG2, PSMB6, HTR6, MBD3, CRTC1, RAD17, GTF3C5, TGDS, NCAPD3, TMEM94, ECHDC1, THOP1, NT5E, PSD, TARBP2, RSPH14, BAG4, MELTF, KCNK7,
OSM, OPRM1, SPEF1, IQSEC1, FBXO38, PPEF1, PIK3R4, RPL7A, ZPR1, ITGA10, MIS18A, KCNC3, SS18L2, PRKN, CALM2, RPS3, COX10, ASF1B, SNRNP200, LDHB, IARS2, APEH, TUBGCP2, MAPKAPK2, SMG5,
RAB30, TYMS, OSGEPL1, NOX3, CRYBB2P1, ACTN4, NSL1, SLC19A1, CACNB3, VCL, RPL23, MITF, NF2, PACRG, FGF16, PSMB5, PEX10, RAD54L2, ATG13, MVK, HDAC7, CAPN10, LLGL2, HKDC1, ZSWIM8

Gene list: RPS6KA2 knockdown 96h A549
